CB-05-AU50_10uM
Homo sapiens, Harmonizome dataset NIBR DRUG-seq U2OS MoA Box Gene Expression Profiles

Dose=10uM, N-(3-hydroxy-2,4-dioxo-1H-quinazolin-7-yl)acetamide, Nucleotide Excision Repair Inhibitor targeting ERCC1, ERCC4, FEN1 (Novartis, 332819)

Link: https://pubchem.ncbi.nlm.nih.gov/compound/332819
Set type: drug perturbation
Association: gene-drug perturbation associations by differential expression of gene following drug perturbation
Measurement: gene expression by RNA-seq

Increased expression (3):
- RPL37 (ribosomal protein L37)
- MYL12B (myosin light chain 12B)
- RPL34 (ribosomal protein L34)

Decreased expression (1):
PALM
